# BRD-K42918627_GSK-2126458_LNCAP_24_h_0.04_um

Organism: Homo sapiens
Source: Harmonizome dataset LINCS L1000 CMAP Signatures of Differentially Expressed Genes for Small Molecules
Set type: small molecule perturbation
Association: gene-small molecule associations by differential expression of gene following small molecule perturbation
Measurement: gene expression by L1000 assay

Increased expression (97):
1060P11.3, ABCC4, ACP3, ADD3, ADIRF, ALDH5A1, AMACR, AMPD3, ATMIN, ATP9A, BASP1, BCAM, BNIP3L, C6orf62, CDK19, CFB, CFTR, CHI3L1, CLU, COCH, CPE, CSGALNACT1, DBT, DHRS3, DKK3,
DMXL1, DUSP4, EGFR, EID1, ENPP2, EPHA3, ERBB3, FAT1, FOXN3, FOXO4, GJA1, GLUL, GOLGA8A, GOLGA8B, GOLM1, GRB7, H1-2, H2BC5, HBP1, HSD17B11, ID4, IDS, IFITM1, IGF1R, IRS1,
IRS2, KLK2, KLK3, LGALS8, LXN, MATN2, MN1, MSMB, MT1E, MYC, MZF1, NFKBIA, NOTCH2NLA, NPIPB3, OFD1, PDE4C, PDGFD, PTEN, PTN, PTPRE, RAPGEF2, RASSF2, RB1CC1, RPL31, SCAMP1,
SECISBP2L, SEMA3C, SERPINB4, SH3BGRL, SLC4A4, SOCS2, SOD2, SORL1, SPATA20, SPDEF, SRGN, TFF1, TFPI2, TIMP1, TNFSF10, TOMM20, TPP1, VPS13B, WAC, ZMIZ1, ZNF160, ZNF91

Decreased expression (137):
AK1, AKR1B10, APOBEC3B, ASF1A, ASF1B, ASNS, ASS1, ATAD2, BARD1, BIRC5, BRCA1, BTG3, CCNA2, CCNE2, CDC25A, CDC45, CDC6, CDCA4, CDK1, CDK2, CDKN3, CENPF, CENPM, CENPU, CEP55,
CKS1B, CKS2, COL5A2, CSTA, CXADR, CYCS, DBI, DCK, DDIT4, DDX3Y, DHFR, DIO1, DKK1, DLGAP5, DNAJC9, DONSON, DTL, EBP, EIF1AY, EIF4EBP1, ELOVL6, EPB41L3, EXO1, EZH2, FANCI,
FEN1, FOXM1, GARS1, GATA3, GGCT, GINS1, GINS2, GINS4, H2AZ1, HMMR, IGL, KIF15, KIF20A, KRT19, LAMB1, LMNB1, LSM4, MAL, MALL, MARS1, MCM10, MCM3, MCM5, MCM6, MCM7,
MELK, MGP, MRPS16, MXRA5, MYBL2, NCAPG2, NDUFA6, NELL2, NEMP1, NFIB, NQO1, NUDT1, PBK, PCK2, PCLAF, PCNA, PGD, PHGDH, PLK1, PLS3, PNP, POLA2, POLE2, POLR3K, PRC1,
PRIM1, PRKAR2B, PSAT1, PTTG1, RCAN1, RFC2, RFC3, RFC4, RFC5, RMI1, RNASEH2A, RPL39L, RRM2, SFRP1, SHCBP1, SHMT1, SLPI, SMC2, SMC4, SRSF7, STMN1, SUV39H1, TACC3, TIMELESS, TK1,
TMPO, TPX2, TRIP13, TSPAN13, TUBB, TUBG1, TYMS, UBE2C, VRK1, WARS1, ZWILCH, ZWINT
